Set: CP21R7_NCI-H2347
Species: Homo sapiens
Database: Harmonizome dataset Tahoe Therapeutics Tahoe 100M Perturbation Atlas
Description: CP21R7 perturbation in NCI-H2347 cell line (Tahoe Therapeutics)
Set type: drug perturbation
Association: gene-drug perturbation associations by differential expression of gene following drug perturbation
Measurement: gene expression by RNA-seq

Increased expression (100):
- ITGA2 (integrin subunit alpha 2)
- HSP90AA1 (heat shock protein 90 alpha family class A member 1)
- ACTG1 (actin gamma 1)
- EXT1 (exostosin glycosyltransferase 1)
- TMSB10 (thymosin beta 10)
- ENO1 (enolase 1)
- SOX4 (SRY-box transcription factor 4)
- EFNA5 (ephrin A5)
- IGFBP3 (insulin like growth factor binding protein 3)
- SAMD4A (sterile alpha motif domain containing 4A)
- LPP (LIM domain containing preferred translocation partner in lipoma)
- FTH1 (ferritin heavy chain 1)
- POTEF (POTE ankyrin domain family member F)
- LAMB3 (laminin subunit beta 3)
- IFI27 (interferon alpha inducible protein 27)
- STAT1 (signal transducer and activator of transcription 1)
- FBXO32 (F-box protein 32)
- LIMCH1 (LIM and calponin homology domains 1)
- LDHA (lactate dehydrogenase A)
- PARP14 (poly(ADP-ribose) polymerase family member 14)
- SMURF1 (SMAD specific E3 ubiquitin protein ligase 1)
- IFI16 (interferon gamma inducible protein 16)
- ZFP36L1 (ZFP36 like 1 zinc finger CCCH-type)
- RPS4X (ribosomal protein S4 X-linked)
- MAP1B (microtubule associated protein 1B)
- MYO1E (myosin IE)
- VEGFA (vascular endothelial growth factor A)
- IFITM1 (interferon induced transmembrane protein 1)
- EEF2 (eukaryotic translation elongation factor 2)
- KRT8 (keratin 8)
- EIF1 (eukaryotic translation initiation factor 1)
- VGLL3 (vestigial like family member 3)
- PALLD (palladin, cytoskeletal associated protein)
- BZW1 (basic leucine zipper and W2 domains 1)
- EGFR (epidermal growth factor receptor)
- BAZ1A (bromodomain adjacent to zinc finger domain 1A)
- PLSCR1 (phospholipid scramblase 1)
- KRT7 (keratin 7)
- MYH9 (myosin heavy chain 9)
- MX1 (MX dynamin like GTPase 1)
- RNF213 (ring finger protein 213)
- NAV2 (neuron navigator 2)
- LMO7 (LIM domain 7)
- SVIL (supervillin)
- KDM2A (lysine demethylase 2A)
- TXNIP (thioredoxin interacting protein)
- DSPP (dentin sialophosphoprotein)
- ARHGAP20 (Rho GTPase activating protein 20)
- CSTB (cystatin B)
- ARHGEF3 (Rho guanine nucleotide exchange factor 3)
- ETV6 (ETS variant transcription factor 6)
- IFI6 (interferon alpha inducible protein 6)
- EIF2AK2 (eukaryotic translation initiation factor 2 alpha kinase 2)
- SP100 (SP100 nuclear body protein)
- SON (SON DNA and RNA binding protein)
- TMEM165 (transmembrane protein 165)
- SH3KBP1 (SH3 domain containing kinase binding protein 1)
- TJP1 (tight junction protein 1)
- TMSB4X (thymosin beta 4 X-linked)
- ZSWIM6 (zinc finger SWIM-type containing 6)
- DDX60 (DExD/H-box helicase 60)
- ANKRD17 (ankyrin repeat domain 17)
- RAP2B (RAP2B, member of RAS oncogene family)
- LOC112694756 (uncharaterized LOC112694756)
- BASP1 (brain abundant membrane attached signal protein 1)
- EGR1 (early growth response 1)
- RALGPS2 (Ral GEF with PH domain and SH3 binding motif 2)
- ZBTB38 (zinc finger and BTB domain containing 38)
- OSMR (oncostatin M receptor)
- HSP90AB1 (heat shock protein 90 alpha family class B member 1)
- KMT2C (lysine methyltransferase 2C)
- P4HA1 (prolyl 4-hydroxylase subunit alpha 1)
- DYNC1H1 (dynein cytoplasmic 1 heavy chain 1)
- RIGI (RNA sensor RIG-I)
- IGF2BP2 (insulin like growth factor 2 mRNA binding protein 2)
- OAS3 (2'-5'-oligoadenylate synthetase 3)
- F3 (coagulation factor III, tissue factor)
- VCL (vinculin)
- IFITM3 (interferon induced transmembrane protein 3)
- KRT18 (keratin 18)
- TNFRSF21 (TNF receptor superfamily member 21)
- ERBIN (erbb2 interacting protein)
- ANKIB1 (ankyrin repeat and IBR domain containing 1)
- HERC4 (HECT and RLD domain containing E3 ubiquitin protein ligase 4)
- CTBP2 (C-terminal binding protein 2)
- RPL18 (ribosomal protein L18)
- RSF1 (remodeling and spacing factor 1)
- FOS (Fos proto-oncogene, AP-1 transcription factor subunit)
- SH3RF1 (SH3 domain containing ring finger 1)
- MAP3K13 (mitogen-activated protein kinase kinase kinase 13)
- SEC31A (SEC31 homolog A, COPII component)
- GBE1 (1,4-alpha-glucan branching enzyme 1)
- RAI14 (retinoic acid induced 14)
- MYO6 (myosin VI)
- RACK1 (receptor for activated C kinase 1)
- JUP (junction plakoglobin)
- ANO6 (anoctamin 6)
- IRF7 (interferon regulatory factor 7)
- CEP350 (centrosomal protein 350)
- CD44 (CD44 molecule (IN blood group))

Decreased expression (100):
- NDRG1 (N-myc downstream regulated 1)
- HSPA5 (heat shock protein family A (Hsp70) member 5)
- NAMPT (nicotinamide phosphoribosyltransferase)
- PTMA (prothymosin alpha)
- ELL2 (elongation factor for RNA polymerase II 2)
- ASPH (aspartate beta-hydroxylase)
- CTNNB1 (catenin beta 1)
- ERO1A (endoplasmic reticulum oxidoreductase 1 alpha)
- TSC22D2 (TSC22 domain family member 2)
- MAP4K5 (mitogen-activated protein kinase kinase kinase kinase 5)
- MARCHF6 (membrane associated ring-CH-type finger 6)
- TFG (trafficking from ER to golgi regulator)
- RNF145 (ring finger protein 145)
- GAPDH (glyceraldehyde-3-phosphate dehydrogenase)
- RBM39 (RNA binding motif protein 39)
- HSP90B1 (heat shock protein 90 beta family member 1)
- ELF3 (E74 like ETS transcription factor 3)
- PTK2 (protein tyrosine kinase 2)
- TPT1 (tumor protein, translationally-controlled 1)
- CDC73 (cell division cycle 73)
- ATP1B1 (ATPase Na+/K+ transporting subunit beta 1)
- TXNRD1 (thioredoxin reductase 1)
- UBR5 (ubiquitin protein ligase E3 component n-recognin 5)
- HNRNPA2B1 (heterogeneous nuclear ribonucleoprotein A2/B1)
- ZFAND3 (zinc finger AN1-type containing 3)
- PAPOLA (poly(A) polymerase alpha)
- RBPJ (recombination signal binding protein for immunoglobulin kappa J region)
- FN1 (fibronectin 1)
- ZNF292 (zinc finger protein 292)
- DYRK1A (dual specificity tyrosine phosphorylation regulated kinase 1A)
- CCNL1 (cyclin L1)
- RYBP (RING1 and YY1 binding protein)
- DHX15 (DEAH-box helicase 15)
- TOP2A (DNA topoisomerase II alpha)
- UPP1 (uridine phosphorylase 1)
- RPL37A (ribosomal protein L37a)
- RPS6 (ribosomal protein S6)
- TBL1XR1 (TBL1X/Y related 1)
- HMGB2 (high mobility group box 2)
- SLC38A1 (solute carrier family 38 member 1)
- USP3 (ubiquitin specific peptidase 3)
- NPM1 (nucleophosmin 1)
- FXR1 (FMR1 autosomal homolog 1)
- RTN4 (reticulon 4)
- FNDC3B (fibronectin type III domain containing 3B)
- PTP4A2 (protein tyrosine phosphatase 4A2)
- GOLGA4 (golgin A4)
- RLF (RLF zinc finger)
- BHLHE40 (basic helix-loop-helix family member e40)
- PPP2R2A (protein phosphatase 2 regulatory subunit Balpha)
- SREK1 (splicing regulatory glutamic acid and lysine rich protein 1)
- RPL11 (ribosomal protein L11)
- KDM3A (lysine demethylase 3A)
- TRA2A (transformer 2 alpha homolog)
- UBC (ubiquitin C)
- SPAG9 (sperm associated antigen 9)
- MSMO1 (methylsterol monooxygenase 1)
- NCKAP1 (NCK associated protein 1)
- DHX9 (DExH-box helicase 9)
- SSBP2 (single stranded DNA binding protein 2)
- CLINT1 (clathrin interactor 1)
- RICTOR (RPTOR independent companion of MTOR complex 2)
- RYK (receptor like tyrosine kinase)
- GARS1 (glycyl-tRNA synthetase 1)
- MATR3 (matrin 3)
- DCBLD2 (discoidin, CUB and LCCL domain containing 2)
- DSTN (destrin, actin depolymerizing factor)
- CALM2 (calmodulin 2)
- NAP1L1 (nucleosome assembly protein 1 like 1)
- TRA2B (transformer 2 beta homolog)
- TAF1D (TATA-box binding protein associated factor, RNA polymerase I subunit D)
- SMG7 (SMG7 nonsense mediated mRNA decay factor)
- ITGB1 (integrin subunit beta 1)
- RASA2 (RAS p21 protein activator 2)
- G2E3 (G2/M-phase specific E3 ubiquitin protein ligase)
- QKI (QKI, KH domain containing RNA binding)
- AP2B1 (adaptor related protein complex 2 subunit beta 1)
- TPR (translocated promoter region, nuclear basket protein)
- ADAM9 (ADAM metallopeptidase domain 9)
- KMT2E (lysine methyltransferase 2E (inactive))
- RPS29 (ribosomal protein S29)
- YTHDC1 (YTH N6-methyladenosine RNA binding protein C1)
- TM4SF1 (transmembrane 4 L six family member 1)
- RPS2 (ribosomal protein S2)
- NUP58 (nucleoporin 58)
- MEF2A (myocyte enhancer factor 2A)
- SLMAP (sarcolemma associated protein)
- CANX (calnexin)
- CTNNA1 (catenin alpha 1)
- EZR (ezrin)
- NFKBIZ (NFKB inhibitor zeta)
- KDM6A (lysine demethylase 6A)
- NFKB1 (nuclear factor kappa B subunit 1)
- CDK17 (cyclin dependent kinase 17)
- FIP1L1 (factor interacting with PAPOLA and CPSF1)
- FAM13A (family with sequence similarity 13 member A)
- HNRNPDL (heterogeneous nuclear ribonucleoprotein D like)
- WDR36 (WD repeat domain 36)
- UBA6 (ubiquitin like modifier activating enzyme 6)
- NEK7 (NIMA related kinase 7)
